LJP008 A375 24H-dasatinib-0.12
Homo sapiens, Enrichr library LINCS L1000 Chem Pert

Set type: genes differentially expressed after treatment with a drug or compound
Resource: https://clue.io/

Up-regulated or higher (91):
IGFBP3, GOLGA8B, IDO1, DYNLT3, GSN, MXRA7, LGALS3BP, SCCPDH, SLC26A2, LIMCH1, PLPP3, XIST, SLC1A4, LGR4, SULT1A1, CAPN3, ASPH, LBH, WDR45, AQP3, MINDY1, SVIL, TXNIP, CSRP1, CDKN1C,
MT1M, VEGFA, RNF128, PLAAT4, NES, ID4, TENT5A, WIPI1, C14orf132, SCGB1A1, OBSL1, DEPTOR, ALDOA, HLA-DMA, BTN3A2, ERBB2, SCAND1, MTSS1, SFTPD, PYGB, ERBB3, PLEKHB1, SFTPC, ADD3, FXYD3,
ITPRID2, ETV1, SLC4A4, BACE2, S100B, SELENBP1, PLXND1, TNS1, APOL1, TRIM2, MVP, ORAI3, LXN, EFS, MXI1, EDNRB, IFITM1, CEMIP, CXCL13, ABCC3, RHOV, BAMBI, BTBD3, S100P, COLEC12,
AQP1, PAM, MAGED1, MAP3K4, ME2, ALDH1A3, CKB, ZCCHC24, PRAF2, TIMP1, COL1A2, ATP10B, ALDH7A1, ASS1, DMBT1, TMEM47

Down-regulated or lower (67):
- SINHCAF (SIN3-HDAC complex associated factor)
- KRAS (KRas proto-oncogene, GTPase)
- ANXA3 (annexin A3)
- ING3 (inhibitor of growth family member 3)
- ITGB1BP1 (integrin subunit beta 1 binding protein 1)
- SUPV3L1 (Suv3 like RNA helicase)
- BUB3 (BUB3 mitotic checkpoint protein)
- TBC1D9 (TBC1 domain family member 9)
- MYBL2 (MYB proto-oncogene like 2)
- HOXC6 (homeobox C6)
- PECAM1 (platelet and endothelial cell adhesion molecule 1)
- DPYSL2 (dihydropyrimidinase like 2)
- MCTP1 (multiple C2 and transmembrane domain containing 1)
- KIF20A (kinesin family member 20A)
- CCNB2 (cyclin B2)
- SLC38A1 (solute carrier family 38 member 1)
- ARHGDIB (Rho GDP dissociation inhibitor beta)
- CDC25A (cell division cycle 25A)
- SPINT2 (serine peptidase inhibitor, Kunitz type 2)
- FABP4 (fatty acid binding protein 4)
- CDC42 (cell division cycle 42)
- BRCA1 (BRCA1 DNA repair associated)
- NEFL (neurofilament light chain)
- PLK1 (polo like kinase 1)
- PMM2 (phosphomannomutase 2)
- LHX2 (LIM homeobox 2)
- SOX9 (SRY-box transcription factor 9)
- PXDN (peroxidasin)
- EREG (epiregulin)
- SCGB2A2 (secretoglobin family 2A member 2)
- SLC7A11 (solute carrier family 7 member 11)
- IGL (immunoglobulin lambda locus)
- FOXM1 (forkhead box M1)
- RRM2 (ribonucleotide reductase regulatory subunit M2)
- KLK5 (kallikrein related peptidase 5)
- HOMER3 (homer scaffold protein 3)
- CKS1B (CDC28 protein kinase regulatory subunit 1B)
- UPP1 (uridine phosphorylase 1)
- PSPH (phosphoserine phosphatase)
- ZW10 (zw10 kinetochore protein)
- LAPTM5 (lysosomal protein transmembrane 5)
- ARG2 (arginase 2)
- JCHAIN (joining chain of multimeric IgA and IgM)
- SCGB1D2 (secretoglobin family 1D member 2)
- BIRC5 (baculoviral IAP repeat containing 5)
- PBK (PDZ binding kinase)
- RPS11 (ribosomal protein S11)
- KCTD12 (potassium channel tetramerization domain containing 12)
- PCP4 (Purkinje cell protein 4)
- PTPRC (protein tyrosine phosphatase receptor type C)
- SELE (selectin E)
- CHEK1 (checkpoint kinase 1)
- CLGN (calmegin)
- CD36 (CD36 molecule (CD36 blood group))
- ASPN (asporin)
- IKZF1 (IKAROS family zinc finger 1)
- ARF6 (ARF GTPase 6)
- ZMYM2 (zinc finger MYM-type containing 2)
- PCLAF (PCNA clamp associated factor)
- CHST15 (carbohydrate sulfotransferase 15)
- TUBB2A (tubulin beta 2A class IIa)
- SPINK2 (serine peptidase inhibitor Kazal type 2)
- NMU (neuromedin U)
- STMN1 (stathmin 1)
- DDX3Y (DEAD-box helicase 3 Y-linked)
- EGFR (epidermal growth factor receptor)
- CSTA (cystatin A)
